# Doxycycline (monohydrate)_PANC-1

Organism: Homo sapiens
Source: Harmonizome dataset Tahoe Therapeutics Tahoe 100M Perturbation Atlas
Set type: drug perturbation
Association: gene-drug perturbation associations by differential expression of gene following drug perturbation
Measurement: gene expression by RNA-seq

Doxycycline (monohydrate) perturbation in PANC-1 cell line (Tahoe Therapeutics)

Increased expression (100):
- KCNMA1 (potassium calcium-activated channel subfamily M alpha 1)
- TRIO (trio Rho guanine nucleotide exchange factor)
- FNDC3B (fibronectin type III domain containing 3B)
- UACA (uveal autoantigen with coiled-coil domains and ankyrin repeats)
- HSP90AB1 (heat shock protein 90 alpha family class B member 1)
- GAPDH (glyceraldehyde-3-phosphate dehydrogenase)
- SERPINE1 (serpin family E member 1)
- SPAG9 (sperm associated antigen 9)
- FBL (fibrillarin rRNA 2'-O-methyltransferase)
- ZFP36 (ZFP36 zinc finger CCCH-type)
- PABPC1 (poly(A) binding protein cytoplasmic 1)
- SUPT5H (SPT5 homolog, DSIF elongation factor subunit)
- ERO1A (endoplasmic reticulum oxidoreductase 1 alpha)
- FMNL2 (formin like 2)
- SEPTIN9 (septin 9)
- ZNF292 (zinc finger protein 292)
- SMAD3 (SMAD family member 3)
- HSP90B1 (heat shock protein 90 beta family member 1)
- EIF4G2 (eukaryotic translation initiation factor 4 gamma 2)
- APLP2 (amyloid beta precursor like protein 2)
- XPO1 (exportin 1)
- SMG1 (SMG1 nonsense mediated mRNA decay associated PI3K related kinase)
- ZCCHC7 (zinc finger CCHC-type containing 7)
- NAV2 (neuron navigator 2)
- ENO1 (enolase 1)
- SBF2 (SET binding factor 2)
- EEPD1 (endonuclease/exonuclease/phosphatase family domain containing 1)
- P4HA1 (prolyl 4-hydroxylase subunit alpha 1)
- USP3 (ubiquitin specific peptidase 3)
- ATP13A3 (ATPase 13A3)
- MED13L (mediator complex subunit 13L)
- PDE10A (phosphodiesterase 10A)
- PTK2 (protein tyrosine kinase 2)
- MATR3 (matrin 3)
- PKM (pyruvate kinase M1/2)
- AFAP1 (actin filament associated protein 1)
- PCBP2 (poly(rC) binding protein 2)
- ADAM17 (ADAM metallopeptidase domain 17)
- CTBP2 (C-terminal binding protein 2)
- GOLGA4 (golgin A4)
- PTPRJ (protein tyrosine phosphatase receptor type J)
- AKT2 (AKT serine/threonine kinase 2)
- KDM2A (lysine demethylase 2A)
- TSC22D2 (TSC22 domain family member 2)
- HSP90AA1 (heat shock protein 90 alpha family class A member 1)
- YAP1 (Yes1 associated transcriptional regulator)
- TFG (trafficking from ER to golgi regulator)
- ZFAND3 (zinc finger AN1-type containing 3)
- RERE (arginine-glutamic acid dipeptide repeats)
- YWHAQ (tyrosine 3-monooxygenase/tryptophan 5-monooxygenase activation protein theta)
- P4HB (prolyl 4-hydroxylase subunit beta)
- HPCAL1 (hippocalcin like 1)
- HMGA1 (high mobility group AT-hook 1)
- TXNRD1 (thioredoxin reductase 1)
- IGF2BP2 (insulin like growth factor 2 mRNA binding protein 2)
- BIRC6 (baculoviral IAP repeat containing 6)
- NUP58 (nucleoporin 58)
- FXR1 (FMR1 autosomal homolog 1)
- SDK1 (sidekick cell adhesion molecule 1)
- TMEM123 (transmembrane protein 123)
- IGF2BP3 (insulin like growth factor 2 mRNA binding protein 3)
- BIRC2 (baculoviral IAP repeat containing 2)
- ANKRD11 (ankyrin repeat domain 11)
- PICALM (phosphatidylinositol binding clathrin assembly protein)
- CCNL1 (cyclin L1)
- KDM6A (lysine demethylase 6A)
- SUCO (SUN domain containing ossification factor)
- HNRNPU (heterogeneous nuclear ribonucleoprotein U)
- CDK19 (cyclin dependent kinase 19)
- IBTK (inhibitor of Bruton tyrosine kinase)
- LDHA (lactate dehydrogenase A)
- WDR43 (WD repeat domain 43)
- PDIA6 (protein disulfide isomerase family A member 6)
- MSN (moesin)
- POTEF (POTE ankyrin domain family member F)
- ESYT2 (extended synaptotagmin 2)
- KTN1 (kinectin 1)
- KMT2E (lysine methyltransferase 2E (inactive))
- UBR5 (ubiquitin protein ligase E3 component n-recognin 5)
- RBPJ (recombination signal binding protein for immunoglobulin kappa J region)
- RNF145 (ring finger protein 145)
- GPRC5A (G protein-coupled receptor class C group 5 member A)
- SNX14 (sorting nexin 14)
- QKI (QKI, KH domain containing RNA binding)
- CRIM1 (cysteine rich transmembrane BMP regulator 1)
- PHIP (PHIP subunit of CUL4-Ring ligase complex)
- HSPA9 (heat shock protein family A (Hsp70) member 9)
- KMT2C (lysine methyltransferase 2C)
- DST (dystonin)
- EPB41L2 (erythrocyte membrane protein band 4.1 like 2)
- OLA1 (Obg like ATPase 1)
- ARRDC3 (arrestin domain containing 3)
- ARID4B (AT-rich interaction domain 4B)
- EEF1A1 (eukaryotic translation elongation factor 1 alpha 1)
- SPATS2L (spermatogenesis associated serine rich 2 like)
- SEPTIN7 (septin 7)
- NUP153 (nucleoporin 153)
- TPD52 (tumor protein D52)
- CENPF (centromere protein F)
- PGK1 (phosphoglycerate kinase 1)

Decreased expression (100):
VCL, RPS16, ZNF780B, AKAP12, EGR1, RPL35A, CD44, VIM, EXT1, SEMA4B, PLEKHG2, AHNAK, RPLP2, SCD, FHL2, CARD18, OSMR, TM4SF1, RPS3, AHNAK2, BMAL2, KLF6, NCEH1, MYO1E, EIF1,
SPRED2, PITPNC1, ELL2, RPS24, RPS12, RPL12, TPT1, ZBTB20, NPAS2, SMURF2, RPL26, RASAL2, EGFR, PHF14, HMGA2, TPM1, SAMD4B, MCL1, SLC38A2, VMP1, SMYD3, ARL6IP1, RPS8, SLC4A7, NABP1,
NPC1, ASNS, MT2A, RABGEF1, MYL12A, MSRB3, THSD4, IER3, RPL37A, MED29, SLC35F3, RSU1, INTS6, EPAS1, EIF4G3, UBASH3B, ITGA2, KLF7, YBX3, MYO9A, TFPI, EHBP1, RPLP1, FAM120B, SYTL2,
HDAC9, CAVIN1, TBCA, LOC102724023, CDK13, RPS27A, DOCK1, SYT1, LIMA1, RPL36, TMSB10, NCOA7, STXBP5, ZNF546, RPL34, RPS25, ZC3H12B, SPIDR, PDLIM5, NFX1, GNL3L, ATM, RSL1D1, MAP3K14, TRIM66
